Organism: Homo sapiens
Source: Enrichr library LINCS L1000 Chem Pert
Set type: genes differentially expressed after treatment with a drug or compound
Resource: https://clue.io/

Up-regulated or higher (84):
- IGFBP1 (insulin like growth factor binding protein 1)
- ACVRL1 (activin A receptor like type 1)
- NABP1 (nucleic acid binding protein 1)
- OPRM1 (opioid receptor mu 1)
- WSB2 (WD repeat and SOCS box containing 2)
- ATP2B1 (ATPase plasma membrane Ca2+ transporting 1)
- TMT1A (thiol methyltransferase 1A)
- RSU1 (Ras suppressor protein 1)
- ASPH (aspartate beta-hydroxylase)
- NOS3 (nitric oxide synthase 3)
- ARHGAP35 (Rho GTPase activating protein 35)
- UTP14A (UTP14A small subunit processome component)
- WNT7A (Wnt family member 7A)
- CDYL (chromodomain Y like)
- ABCC3 (ATP binding cassette subfamily C member 3)
- NRSN2 (neurensin 2)
- APEH (acylaminoacyl-peptide hydrolase)
- HCG4 (HLA complex group 4)
- DRD1 (dopamine receptor D1)
- ORC1 (origin recognition complex subunit 1)
- PLCB3 (phospholipase C beta 3)
- ABHD5 (abhydrolase domain containing 5, lysophosphatidic acid acyltransferase)
- HEXA (hexosaminidase subunit alpha)
- MAP2K7 (mitogen-activated protein kinase kinase 7)
- BCKDK (branched chain keto acid dehydrogenase kinase)
- NAP1L1 (nucleosome assembly protein 1 like 1)
- ANGPT2 (angiopoietin 2)
- ATP11A (ATPase phospholipid transporting 11A)
- CENPM (centromere protein M)
- BRS3 (bombesin receptor subtype 3)
- ARRB2 (arrestin beta 2)
- SUV39H1 (SUV39H1 histone lysine methyltransferase)
- AK2 (adenylate kinase 2)
- CEP85 (centrosomal protein 85)
- CCND1 (cyclin D1)
- ARMC1 (armadillo repeat containing 1)
- SLC26A1 (solute carrier family 26 member 1)
- DDX3X (DEAD-box helicase 3 X-linked)
- AIF1 (allograft inflammatory factor 1)
- DEFB1 (defensin beta 1)
- DNAJC9 (DnaJ heat shock protein family (Hsp40) member C9)
- PRY (PTPN13 like Y-linked)
- PKIG (cAMP-dependent protein kinase inhibitor gamma)
- GJB5 (gap junction protein beta 5)
- SOX11 (SRY-box transcription factor 11)
- FGA (fibrinogen alpha chain)
- GAR1 (GAR1 ribonucleoprotein)
- ATXN10 (ataxin 10)
- BAHCC1 (BAH domain and coiled-coil containing 1)
- ICMT (isoprenylcysteine carboxyl methyltransferase)
- DLGAP4 (DLG associated protein 4)
- ADCK2 (aarF domain containing kinase 2)
- REEP4 (receptor accessory protein 4)
- ATP13A1 (ATPase 13A1)
- CDKN1C (cyclin dependent kinase inhibitor 1C)
- BBX (BBX high mobility group box domain containing)
- RAB3GAP2 (RAB3 GTPase activating non-catalytic protein subunit 2)
- CDKN1B (cyclin dependent kinase inhibitor 1B)
- CDT1 (chromatin licensing and DNA replication factor 1)
- HNF4G (hepatocyte nuclear factor 4 gamma)
- ASPN (asporin)
- UBQLN2 (ubiquilin 2)
- IPO13 (importin 13)
- LAMB4 (laminin subunit beta 4)
- CRIM1 (cysteine rich transmembrane BMP regulator 1)
- RREB1 (ras responsive element binding protein 1)
- ASIC2 (acid sensing ion channel subunit 2)
- LHCGR (luteinizing hormone/choriogonadotropin receptor)
- NUSAP1 (nucleolar and spindle associated protein 1)
- BCL2L10 (BCL2 like 10)
- CLN5 (CLN5 lysosomal BMP synthase)
- AKR1B1 (aldo-keto reductase family 1 member B)
- DSG2 (desmoglein 2)
- TIPARP (TCDD inducible poly(ADP-ribose) polymerase)
- PPP2R5D (protein phosphatase 2 regulatory subunit B'delta)
- GFPT2 (glutamine--fructose-6-phosphate transaminase 2)
- CASP1 (caspase 1)
- ARL4D (ARF like GTPase 4D)
- HNRNPUL2 (heterogeneous nuclear ribonucleoprotein U like 2)
- KIF5C (kinesin family member 5C)
- AQP1 (aquaporin 1 (Colton blood group))
- ATP1A1 (ATPase Na+/K+ transporting subunit alpha 1)
- CDH2 (cadherin 2)
- HOXB8 (homeobox B8)

Down-regulated or lower (88):
AXIN1, ZSCAN12, SNHG20, CENPN, ZZEF1, NR4A2, ADH5, ITGA10, BLVRA, EHD4, ANAPC5, COL4A3, ZSCAN16, CLEC7A, ARHGAP33, ZP2, DNAJC6, PGRMC1, DNTTIP2, KRT19P2, ZNF787, ZNF783, STX1A, FPGS, DDX4,
POLR1HASP, SNTB2, ADA, H2BC8, SEC61A2, STAT3, ZNF93, CDHR1, DBI, DPM3, ZYX, LINC00472, PTMA, ZNHIT3, CRY2, AICDA, DRD2, BNIP3L, ZRSR2, RUVBL1, EIF3M, ESR1, ARHGAP32, ZNHIT6, ST8SIA3,
CDC42, BET1, CEACAM1, NUDT21, RBKS, PPFIBP2, PLPBP, EIF5A, AAK1, RECK, ZNF839, ZNRF4, LILRB3, HNRNPL, PTGDR, NRP1, RENBP, ID3, RADX, COL19A1, ZPBP, KNG1, IQSEC3, CCKBR, EIF4B,
ZNF79, HBB, ID4, AKAP13, KAT8, ZNF84, LHX1, ZNHIT1, STX4, CPM, DSC3, AKR7A3, ZNHIT2

Gene set: CPC006 OV7 6H-BRD-K66792149-11.1
